Organism: Mus musculus
Source: Enrichr library HDSigDB Mouse 2021
Set type: gene signatures collected for Huntington's disease research
Resource: https://www.hdinhd.org/

Genes (274):
Ackr3 Map1s Pecam1 Snap29 Nat10 Fzd8 Cd14 Nol11 Atg2a Tm4sf1 Hcls1 Pdgfc Dcp2 Pdlim4 Ier3 Sqor Smad1 Pdlim1 Sptssa Fau Tyrobp Kbtbd11 Rtel1 Cadm3 Rbm15
Bglap2 Nek1 Aldh4a1 Cebpb Ptbp1 Dtna Arpc1b Cartpt Rras2 Utp6 Ndp Pfkfb3 Irf1 Ncf2 Stau1 Gpc4 Siva1 Echs1 Taf1d Tymp Ndufs6 Tab2 Sla Gadd45b Calb2
Adm Fam53c Fzd5 Cdc7 C1qa Pim1 Tuft1 Ryr1 Tagln2 Nme3 Rpl18 Lamb2 Hgf Lpp Sowahc Arid1a Rhbdf2 Grhpr Efna1 Stom Abca1 Armh3 Dpysl3 C3 Jun
Tnfrsf10b Tnfrsf1b Nop56 Asph Cd163 Slc2a5 Sptb Tnip2 Eef1d Met Nfil3 Ly96 Wfs1 Prkd3 Hey1 Tmed9 Klhdc4 Btg1 Cetn3 Brd8 Bcl2 Csf3 Cdkn1a Wwc1 Tecpr2
Mt3 Cndp2 Nmi Sema4c Fpr1 Rpl27 Cxcl3 Nans Aip Mthfd2 C1qb Psmb8 Pdpn Tlr2 Stc1 Tap1 Cnot2 Tmem132a Icam1 Nosip Aplnr Sptan1 Arid5a Cd2bp2 Ckap4
Banp Map3k5 C4b Uty Ndufb7 Tdg Rae1 Phlda1 Tspo Cmtm6 Cp Erlin1 Fstl1 Taf4 Nop53 Inpp4b Med16 Aldh3a2 Rab36 Rps28 Zic1 Ctsc Nfyc Rplp2-ps1 Rps11
Ddx23 Ramp1 Ip6k2 Sympk Cers1 Plscr1 Urb1 Fnbp1l Sfn Socs3 Sds Pmvk Txnl4b Hamp2 Nampt Spon1 Alox5ap Prr36 Paf1 Plin2 Rps17 Ssr1 Gss Epha2 Slc39a14
Grik2 Gch1 Mtmr3 Trmt112 Mios Rps19 Armcx6 Slc27a3 Zfp36l2 Chsy1 AW551984 Syt17 Sele Hilpda Fzd7 Kdm6a Kctd2 Marchf3 Jade1 Nisch Ccnd3 Tgif1 Itgb4 Afg2b Lpl
Rps21 Itgb2l Vcam1 Cry2 Tpst1 Prpf31 Mgp Nr2e1 Rpl35rt Bard1 Alox5 Tubb6 Wdr18 Rpl7a Gon4l Hsdl2 Ythdf1 Pdia4 Vps4a Smco4 F13a1 Shld2 Aprt Wipi2 Kcnd3
Wls Kat2b Macrod1 Limk2 Traf3ip2 Dcx Dgcr8 Tiparp Ltbp3 Tcf7l2 Ipcef1 Sh3glb1 Cct6a Erbb2 Cd53 Rin3 Rpl24 Psmd13 St7 S100a8 Vps51 Fcgr2b Emx2 C2cd2l Rin2
Edf1 Arl6ip4 Cbx7 Elob Zfp36 Il6 Runx1 Gdf1 Angptl4 Zdhhc14 S100a13 Gdf10 Hck Ybx3 Med24 Crim1 Ccl2 Rab2a Cyba Oxtr Shc1 Rplp0 Cd93 Sdf2l1

Set: Genes Up-Regulated In HD Grade 3 Markers In Human Frontal Lobe BA4 (HG-U133A) GSE3790
Study: GSE3790
